# SIN3B

Organism: Homo sapiens
Source: Harmonizome dataset CM4AI KOLF21J CRISPRi Gene Perturbation Atlas
Set type: gene perturbation
Association: gene-gene perturbation associations by differential expression of gene A following perturbation of gene B
Measurement: gene expression by RNA-seq

SIN3 transcription regulator family member B.  (NCBI Entrez Gene Database, 23309)

Increased expression (382):
BRINP2 MRPS34 PRDM12 RSPH1 PROX2 LOC105378220 EMG1 NMUR2 CENPW RSPH4A SLC2A2 RNASE6 PRSS22 GNRHR GNRH1 RPS2 WNT16 RAPSN KNSTRN BAAT BSX CACNG1 RDH8 DLX4 ASB5
SYCE3 RPS5 SHH FAM81B SNAI2 SPDEF DIDO1 SLX1A BPIFC ROPN1L IFNE CDC25B PTPN7 ATP6V0D2 CLCNKA SYTL3 DUOXA1 KIAA0825 PGM5 CD300LF SHISA3 CD22 FMOD R3HDML CD33
ISLR2 STX11 CWF19L2 TMEM106C ACER1 UBE4B VWC2L AOC1 CD8B TPTE NPFF CDSN CELA2A SLC22A14 NTRK1 C6 TPBGL GJA3 CLEC12B DNAJC5G EQTN CARD16 KLHL33 RPS11 ARL5C
TFEC SLC9A2 SIM2 CYP3A4 MYOC TMPRSS4 HPR ERVFRD-1 NXPE4 IRF8 FIG4 C1orf87 PABPC1L2A SLC5A1 PCDHGC4 PCDHGB3 SLC25A41 PERM1 GJB1 CCDC141 MBD3L3 PTH2 RPS27A RPLP2 TSPAN1
SIGLEC1 SLC30A4 CNTNAP4 OR2B6 SOX14 MS4A4A DUXB ACE2 IGFL3 ENTHD1 OR52A5 LTB ZNF662 PDYN SLC22A8 RAB17 HGD SLC5A11 ATP6V0C TESPA1 KCNF1 TREH NKX6-2 FAIM2 TLE7
DMRT2 NECTIN4 SMIM17 KCNA1 PCDHGB5 CNPY2 CYS1 ENTPD8 RPS20 CCDC59 H2AC1 ZP1 PEG10 KCNK3 ZNF541 PSMD13 GPR12 DNAH12 KCNA6 OR56A3 SLC4A1AP TRADD ORM2 RPL9 CNTF
ATP5MGL GPC6 LAIR1 OTOP2 PKDREJ H2BC3 LOC112694756 KCNC2 MRPL13 MAEL POU3F2 SLC7A4 DDC FITM1 COXFA4L3 PRDM10 GOLGA8M ZNF843 KLK6 CFAP47 PATE1 SLC36A3 OR14A16 APOL1 DUSP26
CARD9 THBD STMND1 CPS1 H3C3 H4C15 HSPB2 SCGB1A1 ANKRD62 NPY2R IRF2-DT BABAM1 AGR3 CHIT1 EXOC1L TBC1D26 TBC1D28 FSHR DHH PPP1R12C RPL39L CTDNEP1 RPL28 UBE2D3 CHM
EIF6 RPL35A MAGEA4 C12orf43 RPS12 ALYREF PSMD12 RPL21 WDR36 EIF3F ATP5MJ NCBP2AS2 RABGGTA RPS3 TRMT1 BMF ZNF700 UQCRH FZD9 POU5F1B C1orf52 C8orf33 MXI1 REXO5 WARS1
RPL7 UBA52 POU5F1 DCTD GPC1 RARS1 RPP30 SNX3 RPS16 GLUD1 SPAG17 BAX ECHDC1 RAB5IF CD86 RRH ESS2 KCNIP3 SYCP1 COL9A2 ATAD3B MPV17 TRAPPC6A TSHR AGPAT1
HAS2 TUSC2 RPS13 OXA1L PIN1 TMEM258 C2CD3 MED1 PRMT1 H2BC11 SSBP1 SUMF1 KLHDC7A OVCH1 MIGA1 ADIPOR1 TMA7 CEP120 CHRM3 CHRNB4 SEPTIN10 SLC35B1 VPS13B MAP1S STAP2
BOD1L1 CYP20A1 NOP58 HIBCH SYTL2 MRPS10 SKAP2 RNMT HAVCR2 SLC14A2 GABARAP GPX1 PDE4A SF3B4 ZNF528 LMAN2 AP1G1 TARS2 ARHGAP11A EMP2 HMCN1 PSMD8 LANCL1 UBE2M SPSB2
SPIN2A TMCO1 SESN1 TPT1 NDUFAB1 SLC25A5 CHODL COBLL1 SURF6 LRRC47 LTN1 KPNA2 ILF2 LRRTM3 SNRPE EMC6 SLC52A2 SAMD12 LRP3 ZYG11B TCP1 GTF2H2 SLC25A23 TM9SF4 SGSM2
NOLC1 CLSPN SRRD NCBP1 ARK2N PHF21B RIOK1 CHLSN RPL26 CRIP2 LAMTOR5 RPL18A TOMM22 PFN1 MICU1 CD2AP PRPF40A CKS2 ADAMTS4 RPS25 RAB4A HSPA9 CCDC163 PSME3 TOMM7
NUMA1 ISG20L2 GNPTG RPL31 LSM14B HDGFL2 CRBN IFT80 ZNF585A NXPH2 CWC27 CSNK2B PSMB7 FAM162B CCDC32 SMYD4 AURKAIP1 RPL7A INSC NBAS RPS23 CASKIN2 MRPL39 SUPT4H1 NAPA
DMAC2 C19orf53 RARS2 COA5 LOXL1 TUFM HACL2

Decreased expression (208):
ENPP6, ARMC12, DYDC1, TUBA4B, PRDM7, CD101, F5, ZNF627, SLC52A1, HTR3E, PCDH7, KRT86, CACHD1, PAX5, L1TD1, LDOC1, XCR1, ZNF285, FRMPD2, TMPRSS11D, PNMA5, KDM3A, BCAS1, ARHGDIB, PLGLB1,
IL12A, CEACAM16, SIN3B, UCMA, MAP4, INCA1, TCEAL3, EEPD1, LHX4, MCC, PRDM1, MYADML2, DIO1, RPS21-DT, ANKRD42-DT, MYO16, CHDH, SQOR, FCRLB, SCUBE2, PSMG1, FBXL22, CCDC78, DHTKD1, PAXIP1,
RFX1, CRYAB, TMEM102, CADPS2, CALN1, ITGB8, ZCCHC18, SPATA6L, ACTR3C, HTRA2, ANKRD10, HDGFL3, STXBP6, ABCC1, COLQ, KDM7A, NUCLEOLIN, LRCH3, DPYD, SLC1A1, TRIM4, CORO7, VPS54, ACYP2, BMAL2,
OTULINL, PROM2, CBX4, SNTG2, DISP1, ATRX, SULT1A3, TNS2, MRC2, BBS2, NMRK1, ABI2, SALL3, GASK1A, LASP1NB, ITGB5, R3HDM2, RP2, KATNIP, ANTXR2, TARS3, GABRA5, BAIAP2L2, NOPCHAP1, CHST6,
SMARCAL1, ACTMAP, CFAP65, PRPH2, UBE2G1, ANOS1, TUBGCP5, PGAM2, CD79B, PKD1L3, CSMD1, KCTD13, LZTS3, POPDC1, PPTC7, SPTAN1, NQO1, CCNJL, DYM, ZNF814, MTNR1A, SCFD1, CDH26, CALB1, HAGHL,
SKIDA1, TRMT2A, PUS7, POLM, GALNT13, ADGRL3, LARP1B, NRG3, PAPLN, LGR4, SPAG5, GLIPR2, ADSS2, GPR173, ADAMTS12, ATP2B2, ABCC4, ELMO3, TCF3, CADM2, CENPP, MPP3, MFGE8, IFI27L2, DPYSL4,
UNC45A, OPN3, GPC4, ACTR3, HSD17B4, DSP, PODXL2, TGIF2, ATP6V1G2, PCLAF, ADORA2B, NMNAT2, MFHAS1, TCF7L1, MAFA, PABPC1L, ADCY2, NUP62CL, BARD1, TRAP1, KIF1A, MTA2, CFAP410, CTSC, AGPAT3,
RUNDC1, TMEM248, UBE2J1, DDIAS, INPP5F, FAR1, NECAB2, PAMR1, MAPK4, SSB, DPH7, ADGRV1, BBS10, ZBTB3, TTLL1, PM20D2, CTDSPL2, SPHK2, H2AC4, EMSY, AASS, SERBP1, CPNE7, BTAF1, FOXK1,
WDFY3, SOS1, TBX19, HOOK2, MARCKS, ZNF256, PCOLCE2, NSD2
